Silenced gene: MINDY2
Species: Homo sapiens
Database: CM4AI KOLF21J CRISPRi Gene Perturbation Atlas, Harmonizome

Up-regulated genes (236):
AADACL4, ABHD15, ABI1, ABRAXAS2, ACTA1, ACVRL1, ADAMTS6, ADSS1, ALLC, AMBRA1, ANGPTL8, ANKRD35, ANKRD53, ANKRD61, APCDD1, APOL6, AQP4, ARHGEF2, ARL4C, ASB4, ASB5, ASPDH, ATPAF1, B4GALNT1, BBS5,
BMP5, BSG, C11orf16, C17orf114, C1orf54, C1QTNF9B, CALR3, CCBE1, CCDC175, CCDC27, CCL5, CCNA2, CD274, CD300A, CDHR5, CHCT1, CHRNB4, CIDEC, CLDN18, CLDN9, CMC2, CPB2, CPLANE2, CSNK1G3, CST7,
CSTB, CX3CR1, CYP11A1, DCAF12L2, DHH, DKK2, DOC2B, DUSP26, EDN3, EGLN3, EPCIP, ERVV-1, EVPL, EXOC3L2, F10, F11, FAM181B, FAM204A, FAM240A, FAM3D, FCF1, FGD4, FHIP2B, FOXI2, FPGT,
GABRA4, GATA6, GDNF, GDPD4, GFY, GGTA1, GJA3, GJB5, GPD1, GPR160, GPR37L1, HCRT, HDAC10, HMGXB4, HSPB9, HTR2A, IFIT1B, IL2RA, ISL2, ITGA10, ITGAD, JADE2, KCNJ15, KHDC3L, KLF3,
KLHL35, KLK15, KLK8, KRT78, LANCL3, LBX2, LDLRAD2, LEF1, LEKR1, LILRB3, LOC112694756, LSMEM1, MEIKIN, MGAM2, MMD2, MTIF3, MTTP, MYMK, NANOS2, NDUFAF6, NEUROG2, NGFR, NIBAN3, NLRP10, NOTUM,
NT5DC4, NUP37, NXF2B, NXPH3, NYAP2, OR2A5, OR56A3, OR9H1, OTP, OVCH2, OXGR1, PADI2, PAQR6, PARP9, PAX3, PCDH12, PCDHGA9, PDE4D, PDYN, PGA5, PIAS2, PIP4K2C, PLA2G2A, PLA2G7, PLEKHG3,
PMP2, PODN, POLR2D, POLR2I, PPCDC, PPP1R3A, PPP1R7, PRM1, PRR22, PRSS54, PVRIG, RAPSN, RASSF6, RBP4, RCC1, RHBDL1, RHPN1, RP9, RPA4, RPL18, RSAD2, RTBDN, RTKN2, SAG, SAMD3,
SCAMP1, SDR16C5, SHOX, SIGLEC7, SIRT2, SIX2, SLC12A3, SLC2A10, SLC35G5, SLC51B, SLC6A20, SMDT1, SMKR1, SMPD3, SPAM1, SPATA22, SPECC1L, SPEM1, SPINK13, SPMIP2, SPP1, ST18, TACO1, TAF12, TAX1BP3,
TBATA, TBC1D10C, TCEANC2, TFF3, TFPI2, TGM1, TGM3, THRB, TM4SF5, TMEM121, TMEM132D, TMEM225B, TMPRSS3, TNFRSF10C, TNPO1, TOMM34, TRAPPC9, TRHR, TRIM72, TSSK1B, TXLNB, TXNDC2, TXNDC5, TXNRD1, UBN1,
UQCRH, VAX2, WDR44, WFDC1, WNT16, WNT7B, WT1, ZNF257, ZNF470, ZNF593OS, ZNF606
